Gene list: HD Markers In Mouse BV2 Cells GSE54443
Species: Homo sapiens
Database: Enrichr library HDSigDB Human 2021
Study: GSE54443
Set type: gene signatures collected for Huntington's disease research
Resource: https://www.hdinhd.org/

Genes (169):
MIR27A TTN ZC3H12D CLEC2D PRKG2 CLEC6A KLRB1 CPZ ELFN2 ZNF136 MIR101-1 BFSP2 FUOM ARMC10 SLC35F1 ZFP37 EFNB3 MIA2 LRRC37A2 CLEC1A TENM2 KRTAP10-9 KRTAP10-4 PTPRD DYRK4
TREML4 CA5B PPM1N FAM246A ANGPTL7 ZNF786 WNT11 PRG4 ATP6V1E2 BGLAP HIC1 KL KRTAP10-3 CTAGE4 CTAGE15 FPR2 COL2A1 NRAP LRTM2 CPA2 CAPG CTAGE1 CCDC150 IQCH PLCH2
WDR27 GRIN2D FAM246C PKD2L1 LRRC37A3 APOBEC4 TNF SLC28A2 MFSD2B HBA1 CPN1 SERPINA3 KRTAP10-6 ATP6V0E2 KRTCAP3 OAS1 CYP2S1 EIF2S3 CDH10 PDE6B PTPN3 KRTAP10-10 ATP6V1B1 CEACAM19 RAPGEF2
KCTD16 TMEM25 HR SV2C HBA2 PLEKHS1 KRTAP10-11 NID2 FCRLA PTPRN2 ASCL2 PTPRF ZNF454 BCL2L14 CECR2 GALNT16 KRTAP10-8 SOBP HPN CSPG4 DMGDH COL6A5 EIF2S3B SNCB COLEC11
DNAI3 CTAGE8 CLEC4A CTAGE6 RHCG FGD5 GABRR3 SH2D2A AKR1C2 MET MIR103A2 HES2 LRRC37B DMXL1 ANKRD34A GRIA1 SLC44A3 GIMAP7 RNF182 MANSC4 FAM246B CLEC2L LY9 CELF5 CABP4
PDZD9 BPIFB9P SAMD10 DRC3 BATF MTMR11 GNMT KRTAP10-1 KRTAP10-12 AKR1C1 SLC13A4 TSTD1 ACOT6 ZNF333 CTAGE9 AKR1C4 CRYGN PTPN13 MESP1 PDLIM5 LRRC37A C1QTNF1 AKR1C3 MAGT1 PEX5
KRTAP10-2 DNAH10 FPR3 KRTAP10-5 VSIG1 PCOLCE CCDC54 ANK1 SH3BGR MARCHF10 TEX38 RAB27A DAO PLXNA3 LTK MSRB3 DTX2 ADD2 ZNF750
